Organism: Homo sapiens
Source: CM4AI KOLF21J CRISPRi Gene Perturbation Atlas, Harmonizome

Up-regulated genes (294):
ZBTB16, CABIN1, WNT7B, DCUN1D2, MS4A4E, CHMP4A, FGF20, SLC31A2, ISCA1, PRSS33, P2RX3, NUTM2E, ALDH3A1, HJV, EVPL, HMGA1, CNTFR, MOG, DGAT2L6, UBE2U, NAPSA, CLDN16, NPL, ADGRA2, SLX9,
MMS19, MIOX, LRRC55, THOC6, SCARF1, AQP3, CTF1, SLC27A3, TSC22D1, CYP4A11, SOSTDC1, CCL28, STYXL2, TBC1D28, SPATA45, NTRK2, ELL3, NIPSNAP1, E2F7, KLK11, CELF3, PANO1, CPLX3, RSPO1, ZC3H12D,
YBX3, CPE, IKZF3, SLC41A2, DUSP8, DUSP26, MRPL55, SLC38A3, CFAP36, RPS16, EMILIN3, PGBDF, ERVW-1, OR10G3, RAX, RELN, F11, KLHL35, TRPM1, PIWIL3, FABP1, CBLN3, NHERF4, TMCO2, ITIH6,
CNR1, COX7A1, CIMAP1A, STX1A, GPR21, MYADML2, CCNB3, PLA2G2A, CD1D, CD79B, SCNN1D, MSR1, NLRP3, GNRH1, AHSG, TMIGD3, TDRD7, H4C4, CYP2C19, SMPDL3A, ABCG4, PTGDS, KCNIP3, COX6A2, C2orf80,
PRDX1, BSND, EZHIP, ANKRD63, NLRP7, CIMIP3, TOP3A, ADH4, CD274, FNDC1, ADAMTSL5, CLEC14A, CNGB3, TUBB2A, PTPRB, DGCR8, SPAG6, GPX2, MYOZ1, CR1L, RP1, C11orf87, PROKR2, AADACL3, SIGLEC15,
RHCG, NGB, C1QTNF9, MYL7, ASPA, VENTX, LIMS1, KCNN4, LIG4, ZNF18, ULBP3, SKP1, TSPAN8, TSHZ1, PIP4K2A, ACSS1, TRMT112, XKR3, CPLX2, C12orf71, MARCHF10, PGBD4, S100G, NTN5, PLEKHG7,
ISL1, SMIM45, TNFRSF6B, FCMR, CXCL14, NCOA6, FAM151A, KREMEN2, SOAT1, BBS5, SLC6A2, RAMP3, BST2, LTBP2, HAPLN2, PON3, HNF1B, AVP, KCNE5, SLC30A2, AZGP1, PSEN2, CTXN1, GPALPP1, ORMDL1,
KRT86, DCAF4L1, COA5, MYL11, PNMA6F, NTSR1, CAPN3, MIGA1, CYSLTR1, PFN4, CXCL1, H2BC1, PLEKHG4B, C5AR1, PHF5A, SLC45A1, C22orf15, KASH5, COX8C, SYS1, PARP15, NPFF, OR56A4, FAHD1, PILRB,
KCNJ9, GSPT1, IFIT2, PLK5, RNF227, HMMR, NWD1, HPX, TRUB2, RUMY3, MESD, ERAS, NCF1, CHRFAM7A, FOXA2, TMEM207, MYL12B, PSMC6, FAM181B, ZCCHC18, HCRTR1, CARD6, ZNF512, TNFRSF18, TMEM132D,
FBXL20, GIPC3, SPP2, KLHL1, SLC16A11, PPL, GDNF, NDUFA3, NPNT, PFDN5, CD58, ERMN, LOXHD1, SMCO4, TMEM45A, CRHR1, DCX, RASAL1, SPATA32, PCYOX1L, GDI1, NKX6-2, CYP2C18, HIC2, GPR37,
PROC, CTAGE9, ENTPD8, WFDC8, SUMO2, ROPN1B, ZNF567, FLNA, N4BP3, TMEM255A, UCP3, ZFP92, PPIH, KLRK1, VSIG10L2, CLRN1, CFAP157, GABRR2, OXCT2, VPREB3, HNRNPR, CA4, MS4A12, CNTROB, RPLP2,
ABCG8, TEDC2, IL1R1, OR10A6, CCDC198, SIGLEC16, COL6A5, CTXND2, STARD6, POLR2J, TMC2, TNFSF13, SRPK3, ART1, CIB1, ARMC10, CALHM5, TM4SF20, PITX1

Silenced gene: TUBB1
